# MFNG

Organism: Homo sapiens
Source: CM4AI KOLF21J CRISPRi Gene Perturbation Atlas, Harmonizome

Up-regulated genes (301):
ABHD5 ACE2 ACER1 ACKR2 ACKR5 ACP3 ACTR3C ACVR1C ADH1A ADH5 ADORA3 ADRB2 AJM1 AMER2 AMER3 ANKRD65 ANO3 AQP6 ARHGAP40 ARHGAP9 ARR3 ASIC4 ASTN1 AVP BATF2
BCKDHA BCL2L15 BCO1 BLOC1S3 BMAL2 BTBD19 BTNL8 C1orf87 C1QTNF9B C5orf52 CA1 CAD CADM3 CALHM1 CALN1 CAMK1G CAPN14 CARD11 CATSPERQ CBX8 CCDC152 CCDC163 CCDC61 CD19 CD53
CD68 CD96 CDC50B CDH22 CDSN CEACAM20 CELA2A CENPQ CFAP53 CHCT1 CLPSL1 CNGB3 CNOT12 COMMD9 CORO6 COXFA4L2 CPNE3 CRYBA1 CSAG2 CWC15 CX3CR1 CXCL16 CXCL6 CXCR4 CXCR5
CXorf58 DGCR6 DISP2 DMP1 DND1 DOK7 DRC7 DUSP5 DUXB EBF3 EEF2 EIF2S1 EMG1 ERVV-1 ETV3L FBXO40 FCER1G FGR FIG4 FITM2 FMO1 FNDC1 FYB1 GABRA4 GALNT2
GALR2 GATA3 GDA GP1BB GPC1 GPR150 GPS1 GSTA1 GUCY2D H1-2 H1-8 H2BC7 H4C12 HAMP HAPLN1 HAUS3 HAUS6 HEATR9 HES3 HIGD1C HMGCLL1 HTD2 HYAL3 ICMT IGFL4
IL17B IL17REL IL18 IL1R1 IL2RG INCA1 ITIH4 ITLN2 JMJD7 KCNA6 KCND3 KCNH3 KCNK15 KIAA2012 KLK14 KLK15 KLRD1 KLRK1 LAYN LCN12 LGALS14 LIME1 LIPH LRAT LRRC56
LRRC70 LRRTM2 MAFA MAP3K6 MAP4K5 MDN1 MESP1 MGA MMAA MMP12 MRPL52 MRPL58 MS4A14 MSANTD5 MT1G MUCL1 MUTYH MYF5 NADK NAT16 NDST4 NECTIN4 NEURL1B NGB NLGN3
NOL11 NPIPA5 NPR3 NSMCE4A NUDT18 OR2A14 OR3A1 OR4E2 OSBPL7 OXT P2RX7 P2RY2 PADI3 PANK3 PCDH20 PCDHA3 PCDHB6 PCSK1 PDK2 PI4KA PKD2L1 PLA2G1B PLA2G4D PLEK2 PLEKHO2
PNMA6F POLR3F PPEF2 PRDM2 PRICKLE4 PRM1 PRMT6 PRSS54 PSORS1C1 PSTPIP1 PTGDR2 PTGIR PTPN22 PTPRQ PYHIN1 RAB42 RAD51 RAD51AP2 RAD54L RAPSN RELN RGPD4 RGPD5 RIPK2 RO60
RPL3L RPRD1B RPS6KB1 S100A14 SCNN1B SCRT2 SEMA4A SFN SFTPB SIGLEC15 SLC12A3 SLC17A3 SLC22A17 SLC23A1 SLC26A4 SLC2A5 SLC36A2 SLC8A3 SNTN SOST SOSTDC1 SOWAHC SOX1 SPATA4 SPDYE12
SPINK13 SPINT4 SPTBN5 SRSF12 STRADB SUMO4 TACSTD2 TAFA3 TAS1R2 TBC1D26 TBC1D5 TERB1 TEX11 THBD TLR5 TLR8 TM4SF1 TM4SF20 TMEM215 TMEM238L TMPRSS11D TMPRSS11F TMPRSS4 TNFRSF18 TNFSF15
TRABD2A TRAF3IP3 TRPM8 TSNAXIP1 TTC21A TUSC2 TXNDC8 UBC UBQLNL UCP1 UNC5A USH1G VAV1 WDR93 WFDC13 XCR1 ZBTB12 ZG16 ZIM2 ZMYND15 ZNF235 ZNF239 ZNF479 ZNF491 ZNF750
ZPBP
